Set: CPC014 PC3 6H-BRD-A11702965-10.0
Species: Homo sapiens
Database: Enrichr library LINCS L1000 Chem Pert
Set type: genes differentially expressed after treatment with a drug or compound
Resource: https://clue.io/

Up-regulated or higher (68):
- ABR (ABR activator of RhoGEF and GTPase)
- ACKR4 (atypical chemokine receptor 4)
- ACVR1B (activin A receptor type 1B)
- ADGRD2 (adhesion G protein-coupled receptor D2)
- AHCYL2 (adenosylhomocysteinase like 2)
- AKAP17A (A-kinase anchoring protein 17A)
- ALDH9A1 (aldehyde dehydrogenase 9 family member A1)
- ANGPT2 (angiopoietin 2)
- APOE (apolipoprotein E)
- ARG1 (arginase 1)
- ASS1 (argininosuccinate synthase 1)
- ATP6V0A1 (ATPase H+ transporting V0 subunit a1)
- BABAM2 (BRISC and BRCA1 A complex member 2)
- CAPN9 (calpain 9)
- CCND2 (cyclin D2)
- CDK10 (cyclin dependent kinase 10)
- CNOT8 (CCR4-NOT transcription complex subunit 8)
- DIMT1 (DIM1 rRNA methyltransferase and ribosome maturation factor)
- DTX2 (deltex E3 ubiquitin ligase 2)
- E2F1 (E2F transcription factor 1)
- ECEL1 (endothelin converting enzyme like 1)
- EI24 (EI24 autophagy associated transmembrane protein)
- ETAA1 (ETAA1 activator of ATR kinase)
- FGF18 (fibroblast growth factor 18)
- GNG5 (G protein subunit gamma 5)
- GTF2E1 (general transcription factor IIE subunit 1)
- HAVCR1 (hepatitis A virus cellular receptor 1)
- HIC2 (HIC ZBTB transcriptional repressor 2)
- HSPB6 (heat shock protein family B (small) member 6)
- IFI44L (interferon induced protein 44 like)
- IFNW1 (interferon omega 1)
- IGFALS (insulin like growth factor binding protein acid labile subunit)
- IL22RA1 (interleukin 22 receptor subunit alpha 1)
- IL6ST (interleukin 6 cytokine family signal transducer)
- IMPA1 (inositol monophosphatase 1)
- ITGB4 (integrin subunit beta 4)
- JUN (Jun proto-oncogene, AP-1 transcription factor subunit)
- KCNA3 (potassium voltage-gated channel subfamily A member 3)
- KCNMA1 (potassium calcium-activated channel subfamily M alpha 1)
- LIMCH1 (LIM and calponin homology domains 1)
- LMF2 (lipase maturation factor 2)
- MAPKBP1 (mitogen-activated protein kinase binding protein 1)
- MSX1 (msh homeobox 1)
- NOS2 (nitric oxide synthase 2)
- NPY6RP (neuropeptide Y receptor Y6, pseudogene)
- NRIP3 (nuclear receptor interacting protein 3)
- NRP2 (neuropilin 2)
- NUDT18 (nudix hydrolase 18)
- PATJ (PATJ crumbs cell polarity complex component)
- PITPNM1 (phosphatidylinositol transfer protein membrane associated 1)
- PPP1R10 (protein phosphatase 1 regulatory subunit 10)
- PPP1R7 (protein phosphatase 1 regulatory subunit 7)
- PRAMEF11 (PRAME family member 11)
- PROM1 (prominin 1)
- PSG3 (pregnancy specific beta-1-glycoprotein 3)
- RADX (RPA1 related single stranded DNA binding protein, X-linked)
- RIPOR1 (RHO family interacting cell polarization regulator 1)
- STUM (stum, mechanosensory transduction mediator homolog)
- TAPBPL (TAP binding protein like)
- TEX10 (testis expressed 10)
- TG (thyroglobulin)
- TM4SF1 (transmembrane 4 L six family member 1)
- TMEM156 (transmembrane protein 156)
- TOX4 (TOX high mobility group box family member 4)
- TRAM2 (translocation associated membrane protein 2)
- XK (X-linked Kx blood group antigen, Kell and VPS13A binding protein)
- ZKSCAN4 (zinc finger with KRAB and SCAN domains 4)
- ZNF329 (zinc finger protein 329)

Down-regulated or lower (185):
ABCA5, ABCD2, ABCF1, ABLIM1, ACAP1, ACO2, ACSBG1, ACTB, ACTN2, ADAMTS7, ADCY10, ADH7, ADRB2, AHNAK, AKT3, ALG6, AMACR, AMDHD2, ANGPTL2, ANXA5, APLP2, AQP1, AQP4, ARCN1, ARHGAP25,
ARHGAP35, ARHGAP44, ARID3B, ARID5B, ARL4D, ARPC2, ART1, ASMTL-AS1, ATAD3A, ATP6V0A1, ATRX, ATXN7L1, BCAN, BHLHE40, BNC2, BNIP3L, BTG3, CACNB1, CADM4, CALCA, CALU, CAMK1G, CARMIL1, CASP3, CCHCR1,
CCN2, CCND3, CCNT2, CD84, CDC40, CENPM, CEP83, CERS4, CHD7, CHI3L1, CHIC2, CLASRP, CLDN7, CLINT1, CNTNAP1, COL8A1, COL9A2, COPE, COPS7A, CPSF6, CRIM1, CSH1, CTF1, CTRL, CYBB,
CYLD, CYP27B1, CYP4A11, DAP, DAXX, DCAF6, DEPDC5, DERA, DHRS2, DMAC2L, DNAI2, DNAJA3, DNAL4, DNASE1L1, DOC2B, DPYSL3, DPYSL4, DSG2, EDA, EDNRB, EED, EIF2S2, EIF4A1, EIF4E2, EIF4EBP2,
ELAC1, ELOVL5, ERAP1, ESR1, EVL, FAM114A2, FAM13A, FAM149B1, FBXW12, FDFT1, FERMT2, FN1, FOXG1, FOXO1, FPR3, FTCD, FUT7, GAS2, GJB1, GNA12, GNG11, GOSR1, GPC4, GRAMD1C, GRIN2C,
GTF2A1, HADHA, HCG4B, HDGFL3, HEG1, HEMK1, HHEX, HLTF, HNRNPH2, HNRNPM, HOXA11, HROB, ICAM1, IGL, JMJD6, JPT2, KAT6A, KHDC4, KIF14, KLHL21, LIPA, LPGAT1, LYRM1, MELK, MTERF3,
MVB12B, OSGIN1, PAXBP1, PCM1, PHGDH, PLAAT1, PLCB3, PSMC6, PSPH, PTGS1, PUM2, RAC2, RHOV, RPN1, RXYLT1, SH3BP5, SKIC2, SLC25A14, SMNDC1, SORBS3, STAT3, STAT5B, STK38, SYPL1, TMCO1,
TRMT5, USP14, WASHC5, ZNF783, ZNHIT2, ZPBP, ZSCAN12, ZSCAN16, ZYX, ZZEF1
